AC007246.3-ASO_G0231312_02-DEGs
Homo sapiens, Enrichr library FANTOM6 lncRNA KD DEGs

Set type: genes differentially expressed after knockdown, knockout, mutation or overexpression of the named gene
Resource: https://fantom.gsc.riken.jp/6/

Up-regulated or higher (76):
AAGAB ADAMTS1 ADAMTS19 ADGRG6 ALDH1A2 ANKEF1 ANKRD1 ANKRD42 ARHGAP27 ASAH2B BCL2L1 BRIX1 CDC42EP2 CDKN1B CFAP263 CITED2 CLDN22 COL5A2 COPS2 CUL4B DDX21 DDX47 DKK1 DNAJB4 DUSP6
EML2-AS1 F3 FILIP1 GPRC5A HHEX IL18 IL32 IL7R IP6K3 JMJD1C-AS1 KRT19 KRT34 KRTAP2-3 KRTAP3-1 LINC01204 LIPA LYPD6B LYRM9 MAMDC4 MANCR MAP2 MFN1 MGST2 NFKBIE OTULINL
PLAAT3 POP1 PSTPIP2 PTGS2 PTX3 RAB30 RABGGTB RAC2 RASSF7 RELB RGS2 RPL13AP20 RPS27AP12 RPSA SLFN12 TEP1 TINAGL1 TMEM191A TPD52 TRBJ2-2P TRIM55 UCP2 USP53 ZNF121 ZNF319
ZNF702P

Down-regulated or lower (268):
MFAP5, DTD1, MARCHF4, ZNF385D, SH3RF2, LINC00856, KIAA1328, CD109, CXCL12, PPP3CA, RASD1, CNOT12, MARF1, GAS1, DSTN, KREMEN1, SUCLG2, PRR14L, NRP2, CEP192, USP48, ZFHX4, CNRIP1, DOCK4, KMT2C,
GNPAT, RAB4A, NXN, LRRC15, VDR, ROBO1, KCNK2, OSBPL8, MRTFA, DDX51, CACHD1, SDC2, CEP128, ZNF302, LYRM4, COL15A1, LINC00472, BMAL2, WWC2, MEF2C-AS1, ABCB8, RPS6KA2, KCNAB3, MRTFB, EPS8L2,
PDE3B, TRERF1, MAD1L1, DTNB, RALGPS2, GPR39, PEF1, SMAD6, DENND11, PPARGC1A, ANKRD10, SULF1, CEP126, JMJD7-PLA2G4B, KCNMA1, ARSK, DAB2, PAQR8, MTCL1, USP34, PHACTR2, TRAIP, TXNDC16, AIDA, RASL12,
TSPAN13, SRGAP1, FZD6, TRPC6, PLA2G4B, KCNC4, SLC4A2, WLS, EXOC4, ETNK1, AKR1C1, MSX1, IRAG1, FOXQ1, RPS6KC1, JMJD7, BDKRB2, EPB41L3, STXBP6, SFXN5, PTK2, PDZRN3, CNKSR3, PDS5B, LOC105372522,
EXT1, PTGIS, ZNF622, TRPS1, GGH, SPTAN1, PRKG1, RDH10, FBXL17, EGR1, SESTD1, GCLC, ATP2B4, DYRK4, TPM1, BAALC, NHS, LAMA3, RALGAPA2, NDFIP1, RPE, MED16, NCOA6, GSDME, SLC24A3,
FAM107B, SETD2, SPATS2, PSMC3IP, IGF2BP2, UBE3D, CNN1, NPAS2, EDNRA, USP40, PLPP4, ANGPTL2, MDFIC, SLC44A1, SMAD1, ZNF395, HLCS, APCDD1, ITGA8, C14orf132, ELOVL6, CSTPP1, PIP4K2A, ALPK1, RANBP9,
TMEM71, CLEC3B, EHBP1, MACF1, RASAL2, CLMP, CXCL14, TTC17, NPTX1, ATP11B, CENPO, DAAM2, ACKR3, STXBP5, TCAF1, PLEKHA6, SPTBN1, TNFRSF1B, EXOC6B, AGTPBP1, ASPM, DCAF1, CDC42BPA, TBC1D8, GLYR1,
ACAD9, PRKCA, APPL2, STK32B, ANKUB1, DIS3L2, FBXO17, AP4E1, ST6GALNAC4, TTC1, CPED1, TMEM209, TMEM65, EPSTI1, ZDHHC13, GPBP1L1, TCF7L2, GPHN, CRPPA, DNM3, FAM86HP, TSHZ2, EEPD1, SLC22A17, C1orf216,
UBA5, FBXO32, FHIT, SYNE1, PLCB4, PAPPA, SYT1, DYNC1H1, MTR, PARL, OLFML2B, LPP, RPEL1, SMC5, EGFR, SLC1A3, LATS2, MAP4K3-DT, ETFA, JAG1, FAF1, ATXN7L1, KIAA0319L, PPP1R12A, CNTLN,
GLT8D2, CA12, VKORC1L1, TMEM245, H2BC12L, KCNE4, BCAS3, TIMP3, LPAR3, FAM162B, NCAPD3, TAF3, TEX2, SNX25, SELENON, PPP2R5A, TBC1D9B, PDSS2, IRX3, SCRN3, ZXDC, SMAD3, C9, SYNE2, VPS50,
GRIA1, OSR1, SCUBE3, TMEM158, NR0B1, ZNF333, CTHRC1, TMTC1, NPTX2, PLXNC1, PYROXD1, PRELID3A, PIGM, MARCHF3, YWHAQ, HGF, CIB2, KCNK1
